Gene list: Tamoxifen-32 mg/kg in Corn Oil-Rat-Liver-5d
Species: Rattus norvegicus
Database: Enrichr library DrugMatrix
Set type: genes differentially expressed in rat or human cells and tissues after a compound
Resource: https://ntp.niehs.nih.gov/drugmatrix/

Up-regulated or higher (291):
Abcc2, Acaa2, Acsm2, Acta2, Adamts1, Adh4, Adtrp, Agt, Aif1, Akap17a, Akr1c14, Akr7a3, Alb, Amacr, Amfr, Ankrd13c, Aox1, Apoa1, Apoe, Arap1, Tat, Atf3, Atp5mc2, Atp5pb, Atp5po,
Atp6ap2, Atp6v0b, Azgp1, Bag3, Bri3, Btg2, Bzw1, C18h18orf32, C1qc, C9, Camk1, Ccdc126, Ccnl1, Cd63, Cdo1, Cdv3l1, Ceacam1, Cept1, Ces1c, Cfi, Chac1, Chka, Clk4, Clpx, Cmbl,
Cops4, Cox7b, Cpa1, Cpb2, Cpeb4, Creg1, Ctsh, Cxcl11, Cxcl12, Cyp2c6, Cyp2e1, Cyp3a23-3a1, Cyp3a9, Cyp4f6, Dcxr, Ddhd1, Depp1, Dgat2, Dnajc24, Dnpep, Dram2, Dusp5, Dusp8, Echs1, Eci3,
Eef1b2, Egr1, Eif2s1, Eif2s2, Enc1, Ephx1, Erlin1, Ets2, Fabp2, Fah, Fahd2a, Fcgrt, Fetub, Fkbp11, Fmc1, Fmo5, Fn3k, Fos, Ftcd, Fzd5, G0s2, G6pc1, Gabarap, Gadd45a, Gdf15,
Gjb1, Glod5, Glyatl2, Gnpnat1, Grpel1, Gsap, Gsta2, Gstm1, Gsta3, Gstt3, Haao, Hacl1, Hal, Hdip1, Helz2, Herpud1, Hnrnpk, Hnrnpm, Hp, Hsd17b2, Hsd17b6, Hspb8, Hspe1, Ibsp, Id2, Ier2,
Ifrd1, Inhbe, Insig2, Irf7, Jade1, Jun, Junb, Kctd6, Klf6, Klf9, Pnp, Kmt2b, Lamp1, Lcat, Lgals8, Lifr, LOC120101643, Ltap1, Lurap1l, Mfsd2a, Mgmt, Mgst1, Mrpl9, Mrps7, Msantd5,
Mst1, Mtarc2, Naxd, Naxe, Ndel1, Ndfip1, Ndufb11, Ndufb7, Nek7, Net1, Nfe2l2, Nit2, Nme2, Nme3, Nop9, Nr1h4, Ntmt1, Nudt4, Oaf, Oas1k, Onecut1, Orm1, P4hb, Pabir1, Papss2,
Pawr, Pbld1, Pck1, Pdcd6ip, Pdia5, Pdk4, Per1, Perp, Pfdn1, Pfdn5, Pfkl, Pgcka1, Pgrmc1, Phb2, Phlda3, Pklr, Plaat3, Plk2, Pnrc1, Polr2f, Pon1, Popdc2, Ppp1r3c, Prlr, Psma2,
Psma5, Psma6, Psmb10, Psmb3, Psmb4, Psmb7, Psmb9, Psmc2, Psmd6, Psme1, Psmg1, Ptgr1, Pts, Rab11a, Rab5if, Ran, Rcbtb2, Reep6, Retsat, RGD1309362, RGD1561181, Ripk4, Rnase4, Rnaset2, Rpl32,
Rps17, Rps19, Rps3a, Rpsa, S100a16, S100a9, Sar1b, Sds, Selenof, Selenoh, Selenow, Sephs2, Serpina10, Serpina7, Serping1, Sert1, Sik1, Slc22a18, Slc25a25, Slc25a30, Slc38a2, Slco1a1, Slco2b1, Slpi, Smad5,
Smagp, Snrnp25, Snrnp27, Snrpel1, Sod1, Son, Spp2, St3gal6, Sub1, Sult2a1, Swi5, Tars1, Tbca, Tbce, Tfrc, Tgif1, Thada, Timcc, Timm23, Tmed7, Tmem11, Tmem14c, Tmem50a, Tpsb2, Tsku,
Txn1, Txndc12, Ugp2, Ugt2b15, Upb1, Urah, Usp18, Vdac3, Wbp2, Xylb, Yrdc, Zfp36, Zfp36l1, Zfp36l2, Znrf1

Down-regulated or lower (309):
A2m, Abcb11, Abcc6, Acaa1b, Acadl, Acadm, Acadvl, Acat1, Acly, Acox1, Acox2, Acsl1, Acsl4, Acss2, Adi1, Adss2, Afg3l2, Agxt2, Ahcy, Aifm1, Akr1a1, Akr1d1, Alad, Aldh3a2, Apcs,
Apoa2, Apoa5, Arl1, Atp5f1a, Atp5f1d, Atp5mc1, Atp5mc3, Atp5mf, Avpr1a, Babam2, Bkgd, Bola3, Bsg, C13h1orf115, C1qa, C3, C4bpa, C4bpb, Ca3, Cbs, Ccdc47, Cd302, Cela1, CES5, Chchd3,
Chpt1, Cib1, Cideb, Cisd1, Cldn3, Cmpk1, Col4a1, Comt, Copb2, Cops6, Cops9, Cox7a2l, Cp, Cpn1, Cpt2, Crot, Csad, Ctsc, Ctsf, Cxcl1, Cyb5a, Cycs, Cyp17a1, Cyp1a2, Cyp2a2,
Cyp2c11, Cyp2c22, Cyp2f4, Cyp51, Cyp7a1, Ddc, Ddx1, Decr1, Dio1, Dmgdh, Uox, Dpp4, Dpyd, Dynlt3, Ebp, Ebpl, Echdc1, Ehhadh, Eif5, Enpp3, Ephx2, Erp29, Esd, Ethe1, F10,
F5, Fabp1, Fabp7, Fads1, Fads2, Fasn, Fbp1, Fgb, Fmo1, Fmo3, Fth1, Furin, Gars1, Gbe1, Gc, Gdi2, Gls2, Glul, Gnmt, Grhpr, Gys2, Hadh, Hadhb, Hao2, Hmgcs1,
Hmgn1, Hmox1, Hrg, Hsbp1, HSD3B, Hspa5, Hspa8, Hspb3, Htra1, Iah1, Igfbp2, Isca2, Itih3, Itih4, Kgd4, Khk, Lage3, Lamtor2, Lamtor4, Laptm4b, Ldha, Ldhal1, Lhpp, Lipc, LOC498277,
LOC679725, LOC685548, Lrp1, Lrpap1, Lss, Luc7l2, Lyve1, Mal2, Map2k5, Masp2, Mat1a, Mbl1, Mcee, Mdh1, Mdh2, Me1, Micos10, Mlycd, Mmd2, Mpc1, Mpnd, Mrpl16, Mrpl43, Mrps12, Mrps16,
Mrps35, Msmo1, Msrb1, Mtarc1, Mtch2, Mvd, Mvk, Mxd4, Ndufa10l1, Ndufb8, Ndufs7, Nedd8, Nipsnap1, Npc2, Nr1h3, Nr1i2, Nsdhl, Nt5e, Nupr1, Oxa1l, Pacc1, Pah, Pcca, Pdk1, Pecr,
Pemt, Pet100, Pfkfb1, Pgam1, Pgk1, Pgrmc2, Pigr, Pkp2, Plbd1, Pmm2, Pmpca, Pmvk, Pnpla2, Polg2, Ppa1, Ppcs, Ppp1cb, Ppp2ca, Prdx1, Prdx4, Prkd3, Proc, Prodh1, Prodh2, Prph,
Prxl2b, Psma1, Psma4, Ptgis, Pttg1ip, Puf60, Pxmp2, Pxmp4, Rarres2, Rbis, Rcl1, Rdh11, RGD1564906, RGD1565157, Rpl23, Rpl39, Rpl6, Rps11, Rps15, Rps20, Samm50, Sc5d, Scarb1, Scp2, Sdf4,
Sdhb, Selenop, Serf2, Serp1, Serpina3c, Serpina3m, Serpina3n, Serpind1, Shmt2, Sigmar1, Slc10a1, Slc16a1, Slc19a2, Slc22a7, Slc25a10, Slc25a3, Slc27a2, Slc2a2, Slc37a4, Slc38a3, Slc66a2, Slc6a13, Smim14, Snx3, Snx5,
Sparc, Sparcl1, Ssr2, Stac3, Stat2, Stat3, Suclg1, Sult1a1, SULT1C1, Sult1e1, Sumo3, Tgoln2, Timm13, Tmem126a, Tmem176a, Tmem205, Tmem97, Tnfrsf9, Tprg1l, Tpt1, Tsc22d1, Tspan31, Tst, Tubb4b, Ubqln1,
UGT1A6, Uqcrc2, Uso1, Vdac2, Vkorc1, Vps29, Vtn, Wbp1l, Yipf1
